CREB1 (DataSet_01_195)
Homo sapiens, KnockTF

Method: differential expression after knockdown or knockout of a transcription factor or cofactor; direction is not given

Most changed genes, in the source's order (500):
GSC2, KRTAP4-4, FEV, LRRC8C-DT, RNF217-AS1, ZNF649, NKX6-2, BHMT, CPXCR1, CHSY3, SERPINB10, FABP2, LRFN2, DUOX2, SEMG1, STOML3, FAM47E, PLEKHG7, OR10C1, KCNK9, PCDHGA1, GNGT2, SIGLEC16, TGM3, BFSP2,
DIRC3, CNMD, EDA2R, KRT4, OR1D5, LOC100499194, H1-6, NKG7, KCNC1, DAPK3, TMEM71, OR2F1, RAPSN, SEMA3B, TRPM5, NOXO1, PXT1, ZC3H11D, SERPIND1, TAS2R3, CRYGD, PATL2, SLC32A1, ACTL7A, CD247,
TSLP, ADGRF2P, PLA2G2D, LIM2, RTP4, SGCG, TMPRSS4, KRT14, BTNL3, ZIC3, PPP1R1B, TSSK4, TAAR1, CPA1, TUBAL3, S1PR1, AGR2, OR11A1, OLIG1, EYA2, PAMR1, ZNF549, RFX6, GRAP, CETP,
GPIHBP1, XIRP1, RLBP1, CD40LG, HS3ST4, RPL3L, TEX13B, SPRY4, PCDHAC2, PHLDB1, FES, APCDD1L, LOC340074, FN3K, KLK11, PLA2G4D, PRSS30P, LILRA6, SLC2A9, LPA, SNORA78, AQP1, LOC389332, RETNLB, LIPA,
OTOF, SLC25A47, P2RX1, IL25, KCNAB3, HBZ, MAP1LC3B2, KRT79, DRD1, PIK3R6, LOC728392, CYP46A1, BARX2, TCHH, CDKN2A-AS1, C3orf22, NTRK1, CPNE5, HJV, TMEM179, KIR3DL1, ACTL9, AKAP3, GPHA2, MOGAT3,
PRAM1, KCNK4, ATP4A, CTAGE1, GADD45G, CD34, CIMIP1, CCL20, LYL1, KRT74, DNAJB8, UGT1A6, SVOPL, GPR183, LACRT, SPIC, CHRDL2, LOC284632, HDC, PKIA, OR2S2, IQCF6, ATCAY, F2RL3, SELENON,
GNAT3, CARMIL3, BEST2, ZFP92, CARNS1, ADCY4, SERPINA6, GARIN6, ANKRD35, CNTN3, KCNIP1, KRT76, CACNG1, CDH16, RASL10A, HTR3C, DHRS2, VILL, GAS8-AS1, SPOCK1, FZD10, KRT12, UMODL1, OCA2, SCN4B,
DPEP1, CSH1, TBX22, CALHM4, CDH13, LOC400548, MIR205, KLHDC7B, EMX1, GJA8, ZNF596, TIFAB, CHIT1, STAT4, STAB2, SDR9C7, PRR18, PHOSPHO1, CDH9, MAST1, MAMDC4, FAAH, CASP12, TREH, FOLR3,
ZMYND15, COMMD7, MYH2, KEL, PIMREG, MRGPRF, MAGEA10, FOXB1, NHEG1, NT5C1A, LOC338963, MXRA5, PGLYRP2, CCDC70, GRINA, KRTAP4-2, SLPI, ZFR2, CORO2B, FAT2, CRX, LOC340357, UBE2Q1, MIA, ZNF366,
RNASE6, CRYGN, PPM1J, AIRE, GUCY2C, C1QTNF2, ADAMTSL2, SPMIP2, CLDN3, GPBAR1, INCENP, LOC286083, PDIA2, HCRTR1, WNK4, ROPN1, SLC10A2, ANO2, FGR, MIR146A, PAM, CMA1, FCGR1A, PLCH2, CA7,
HBM, HAPLN2, CIMIP5, SEPTIN12, AKR1E2, ZNF610, CHRNA4, TMPRSS11D, CD19, SIT1, CCRL2, ANKRD7, TMEM151A, OPN1SW, SMO, KCNH4, LRRC4, TMEM191A, MYDGF, LOC285740, ADAD2, SOX21, PDE6H, SIX6, SHC2,
POLR3E, CBR3, CRNN, CALHM2, CNP, LAIR2, SYN3, IL1RN, PCP4, SPP2, H2BC1, PCP2, WDR86, PRLHR, CAPN9, KCNK7, PRLH, SLC22A8, USHBP1, SFTA2, CASQ1, LANCL3, SCUBE1, DIO1, CASP14,
FAM181A, LORICRIN, PRAP1, ANXA11, IZUMO2, DMRTB1, BMP3, RASD1, C8B, SLC5A8, PIERCE1, LPL, TPPP3, RGS9, MOS, VEGFC, ESPN, PUDP, GLIS1, ARNT2, EN1, PLAC9, LRRTM1, FGF8, ZSCAN10,
DLX6-AS1, DNASE1L2, IL38, HCG26, PHOX2B, ORM1, BEX2, C3orf36, LINC01512, GJD2, C4BPA, CCDC27, TEX101, KLK10, HS3ST6, GPR45, FGFR3, GCNT2, ATP6V1G2, CAPN11, NACAD, DGKK, KRT71, LOC200772, SELE,
FAM167B, DMRTA1, GLTPD2, GPR84, FAM167A-AS1, LENEP, IFI44L, SOHLH1, CDHR2, RERG, MYOD1, EPS8L1, OR2F2, SP5, FOXR1, PITX1, KRT1, PCDHGB8P, CCDC24, XKR7, GPR6, SERPINB11, ATP11C, CD37, LOC283731,
CD8A, XAGE3, MIOX, IFNK, APOBEC3G, ODAD1, GPR132, KCNK16, GPR61, MDGA1, PROP1, WDR97, CACNA1F, CLIC4, ARHGDIG, NHERF4, CYP11B2, MPIG6B, ATP6V1B2, TRH, HSD17B6, CRYGC, PTH2, PIF1, CTRB2,
SPMIP8, ZNF404, TRDN, FTL, MYB, FBXO40, CTSW, MYLK2, NUP210L, LDLRAD3, MFAP4, SLC6A3, CYS1, RIMS4, IGSF21, CCNE2, PIP4K2A, C1QB, MGC16025, CLU, SLC22A11, SOCS2, DISP2, DCD, DSCR10,
CRYAB, NKX2-5, OSR1, TMEM61, CPOX, G6PD, OR6A2, PPP4R3C, CHRNG, UBE2QL1, MICAL1, LOC100289473, CD3D, FHL1, TBC1D10C, KCNN2, MYOG, GNAO1-AS1, SPMAP2, MICALL2, SERPINA4, LTB4R2, PLA2G2E, MYBL2, ITM2A,
PRSS21, INSM1, GIT1, P3H3, R3HDML, RAB4B, GGT7, OLIG3, FERMT3, TAS2R41, SERPINE2, LIPC, TBX15, KRT32, OR51B6, SPINK5, TSPAN1, KRTAP17-1, LINC01599, TGM7, TMEM190, GPA33, NOX3, PRR22, ABHD14B,
HES5, LINC02716, SGCA, RAMP2, CYP4X1, XKR6, PRDM8, GAST, PCBP3, NMUR2, USP38, PDZRN3, TSPEAR-AS1, PRDM9, TCL1B, PLTP, SPARCL1, AJM1, TTYH1, CIDEA, ENTREP2, BTBD16, GALNTL6, FLJ16779, GNA12
